# CAMK1 knockdown 96h A549

Organism: Homo sapiens
Source: Enrichr library L1000 Kinase and GPCR Perturbations
Set type: genes differentially expressed after knockdown, knockout, mutation or overexpression of the named gene
Resource: https://clue.io/

Up-regulated or higher (300):
ASPN, LOC440792, CPLANE2, MCF2L-AS1, CLDN7, CACNA1F, CALU, ST8SIA3, SPG7, CYP2U1, SLC18A3, PAK3, DOP1A, TAF1C, HOXD10, TBC1D30, OSBPL7, TBC1D2B, COL4A6, BARX1, OMD, ZKSCAN5, DRD4, SHBG, ANGPT2,
CLGN, ZBTB6, TLX3, RFX3, MATN1, POLH, ZNF771, MIER2, CSNK1E, SCAMP1, IL2RA, ITM2B, PDZRN4, PSG1, CDX1, ATF3, SNX13, GH2, FICD, GCM1, IGF2-AS, BIRC3, FGF23, NEUROD6, MLN,
SLCO1C1, CRYGA, NBR2, ADGRB1, DGCR6L, CRYBG2, POU6F2, CDKL5, PAX1, THRB, CCNK, CTLA4, RPS17, ZNF682, DOK2, PCOLCE2, H4C13, GPT, TF, SP100, RSRP1, ARR3, HOXB1, GPR27, POFUT2,
PPP1R16B, QTGAL, EPHA1, LOC100131510, TRAPPC13, ST7L, B4GALT1, VSX1, C8B, GGTLC2, GPR32, TPRA1, PPIP5K1, ZNF345, PWAR5, FAM131A, SPAG11A, TRIM23, GUK1, NEBL, RBBP9, LUZP1, ZNF84, CEP68, C1QTNF1,
RSPH14, DIO2, TP53I11, APP, ZNF614, RNFT1, DEPDC5, GDNF, SLC8A2, CACNG3, TEX15, HADHB, EFR3B, TP53BP2, PACRG, CPTP, SORL1, RAI1, PIGN, SLAMF8, MEAF6, IRAK3, MUS81, KIF1A, EHF,
NPR1, HCG9, HHLA1, ZBTB7B, HOXA6, TBCA, OXCT2, ITPKA, FOXL1, PIGZ, SLC26A1, MDM2, ERC2-IT1, OR2F1, GPA33, XDH, EXOC2, GRIP1, CHRNE, COQ9, NIPAL2, ZNF154, RGS6, LTB4R2, MTSS2,
PI4KA, GNL3LP1, OR10C1, SF3B1, RPL35A, KCNB2, OR7E19P, ST3GAL2, EXTL1, TMPRSS6, ZNF335, CATSPERG, GAL, ESRRB, GHRHR, KCNJ14, NPEPL1, FBLN2, OR2H2, HS6ST1, CREBL2, SNN, RBPJL, RALYL, CRTAC1,
LOC100130741, SLC13A2, PSORS1C1, SPINK4, PTPRA, HCLS1, TRBV10-2, MMP17, SELL, ADAMTS7, GATA1, TDRD1, TCEAL4, PLD1, GJC2, ACTR8, FGFR2, JCAD, TBX1, PRX, CACNA1G, ERN1, U2AF1, AKAP13, PPIL2,
RAX, BBS9, DTX3, DLGAP4, CNTFR, APOA4, TUB, PIK3CD, ASIC4, KRT8, CX3CR1, IFI35, CCDC40, KCNQ1DN, RPL13, HYDIN, ZFHX2, MAGEA11, SSPN, FAM30A, TBX6, TAC3, HABP4, TTC3, RAPGEF4,
TCP11L1, ZNF225, PLA2G2E, DCAKD, GAB1, CHRM4, ZIM2, PDGFB, VPS45, AVPR2, TBC1D22B, JAK3, GNRH2, ANKRA2, ECE1, H2BC14, ZNF586, MAP3K13, TNP1, NXN, CDADC1, ZNF214, GFRA2, OR3A2, ACAA2,
CEND1, BTN2A3P, CSHL1, H2AC18, STX6, B3GALT2, PRLH, H2BC11, SCN2B, LPL, SEMA6A, GTPBP1, EMX1, MYLK3, NOX1, ALOX12P2, EXD3, DRD3, GRIN2A, TNS4, PDX1, SH3GL2, HTR2C, PLEKHG6, TRIP11,
ASMTL-AS1, RMC1, ADCK2, SLC1A7, MYO15A, EFNB1, MTOR, SLC28A2, APLP1, SEMA4F, IL16, ZNF334, PDE1B, NECTIN1, ZNF835, LORICRIN, PROP1, BDKRB2, MRPL41, RIMS2, FJX1, RPL7, ABCD1, LY9, ACKR4

Down-regulated or lower (300):
ABCB7, ABCB9, ABCF2, ACIN1, ACSM3, AGFG1, AKAP4, ANGEL2, ANKMY1, ANKRD26, ANXA1, APTX, ARHGAP15, ARMC8, ASPM, ATG101, B4GALT3, BAZ2A, BCL7B, BIRC5, BRIP1, BTBD2, BUB1, C14orf93, C1orf174,
CAPN11, CASC3, CASKIN2, CASP2, CCDC9, CCNF, CCP110, CDC23, CDC25B, CDC6, CDKN2D, CENPA, CENPI, CHCHD3, CHMP7, CIZ1, CKAP2, CMTR1, CNOT9, COL18A1, CPA2, CPEB3, CSRP1, CSTF1, CUTC,
CYB5A, CYLC1, DCTN5, DDC, DEAF1, DENND4B, DEPDC1, DHX57, DNA2, DNAJC16, DNAJC8, DTYMK, DZIP3, ECI2, EEF1E1, EHBP1L1, EIF3M, EIF5B, ELK4, EMID1, ENOX2, ENTPD2, ESPL1, FANCI, FASTK,
FBXO21, FBXO7, FEN1, FIRRM, FLOT2, FLT3, FOXM1, FRG1, FTL, G6PD, GALK2, GANAB, GDAP2, GDF15, GEMIN4, GLUD2, GNG12, GPATCH3, GPBP1L1, GTF2A2, GTSE1, H2AZ1, HAX1, HDAC3, HDAC7,
HIF1A, HIVEP3, HMG20B, HMGB1, HSPB1, ICE2, IGBP1, IGFALS, IL1RAP, INPP5J, INTS7, ITGAE, JPT2, KCNS3, KIF18B, KIF20B, KIF24, KLHDC4, KLHL7, KPNA2, KRR1, KYAT1, LDLR, LHPP, LIMD1,
LPA, LSM4, LSM5, LYZL6, MAD2L1, MALT1, MAP2K2, MAP3K12, MAPT, MAS1, MBD5, MCM10, MCMBP, MECR, METAP1, METTL13, MIS18A, MLST8, MPI, MRM1, MRPL24, MRPS31, MRPS34, MRPS7, MSH6,
MSL2, NABP2, NCAPG2, NDUFA8, NDUFAF3, NEK2, NFE2L1, NIF3L1, NOC2L, NOL11, NONO, NUDC, NUDT13, NUP155, NUP188, NUP37, NUP50, OAZ1, OR7E156P, ORC5, OSGEPL1, PAK6, PARD3, PARP11, PARP12,
PAX9, PCBD1, PCOLCE, PES1, PHB2, PLK4, PMS2P3, PNLIP, POLA1, POLE3, POLR3F, POLR3G, PPAN, PPIH, PPP1R14B, PRKAA1, PRKAG1, PRKRA, PRPF4, PRR3, PRRC1, PRRG4, PSAP, PSIP1, PSMB6,
PSMC3IP, PSME4, PSPC1, PUS1, QPCTL, RAB1A, RACK1, RAD51AP1, RAD54B, RANGAP1, RBMX2, RCC1, RCE1, REPIN1, RETREG3, RLIG1, RMI1, RNF31, RNH1, RPL41, RPLP0, RPN1, RPS3, RRN3, RRP15,
RRP1B, RSAD1, SART3, SCAF11, SCML2, SCN1B, SENP3, SETD4, SF3A3, SF3B2, SF3B3, SFT2D2, SH2B3, SIRAL2, SKIC2, SKIC8, SKP2, SLC19A2, SLC25A38, SLCO1B1, SMG7, SMURF1, SNX29, SP3, SRP9,
SRRT, STEEP1, SUMO1, SYNRG, TAF12, TBC1D10B, TFPI2, TGFBI, THADA, TIMELESS, TIMM17A, TINF2, TIPIN, TJP1, TMEM222, TNPO3, TOMM22, TOP3A, TRAF2, TRAIP, TRIM66, TRIP13, TROAP, TXNL4B, TYK2,
TYW2, UBAC1, UBQLN3, USP29, USP7, UTP18, UTP25, VDAC3, VPS26C, VRK3, WDCP, WIPF2, YARS2, YBX3, YKT6, YOD1, YY1AP1, ZDHHC3, ZFP64, ZMYM5, ZNF22, ZNF35, ZNF484, ZNF668, ZSCAN32
